Organism: Homo sapiens
Source: Harmonizome dataset CM4AI KOLF21J CRISPRi Gene Perturbation Atlas
Set type: gene perturbation
Association: gene-gene perturbation associations by differential expression of gene A following perturbation of gene B
Measurement: gene expression by RNA-seq

Increased expression (1000):
GGA1, SH3KBP1, RGS3, ANKRD54, PRDM5, SECISBP2L, BRD1, ACTR1B, TRIM22, MXD4, RDH13, SH3GL1, ZNF268, LUZP1, ATP1A2, QRSL1, PLEKHM3, ZBTB34, INIP, LDLRAP1, CACNA1D, KBTBD6, ANKRD18B, ATP6V1D, SUCLA2,
BOP1, TMEM141, LYRM1, PIGS, TRANK1, IMMP1L, PRRG3, ZIC3, BTRC, COG2, ZFP1, ESRP2, ZNF687, HJURP, HSPA2, LYPLAL1, MIPEP, CWF19L2, ACER2, TUBGCP5, NFIC, INTS13, NIPSNAP2, MACROH2A2, QARS1,
MAIP1, MARCHF5, STIMATE, BLTP3B, TESMIN, WHR1, VCF2, RAD9A, BEX5, SLC17A9, ZNF302, ZNF300, IFT81, SYT9, ZBTB7A, OTULIN, HAGH, PLAC8L1, PCSK6, FAM151B, PYY, CDADC1, XRCC3, SERPINB8, SPRYD3,
RIPK2, GPHRA, NBPF20, TPD52L1, CHMP6, ZFHX3, SSX2IP, CKMT1B, SDCCAG8, NCOA7, CBLL1, TRABD2A, SLC6A20, SCRIB, PDP1, PRPH2, CHCHD5, ZNF75D, SCUBE1, KBTBD4, PIDD1, GFM1, SLC4A4, NEIL2, ABCB6,
HERC6, STIM2, PLEKHF1, SIRPA, SPRED2, RHBDL1, ZNF598, EGR1, DALRD3, NRIP3, CDKN2AIP, SORCS2, BCO1, HPSE2, PHF8, HSD17B3, CBX6, CDH10, SERINC1, TMEM65, ITM2A, ZNF627, SLC4A1AP, ZSCAN12, RIMS4,
ZNF543, HBP1, GCH1, QDPR, QSOX2, SLC9B1, KLRB1, TCTN2, TNXB, DKK3, SPIRE2, RABGGTB, UBAP1L, TM7SF2, EDA2R, SLFNL1, GABRB1, TGFA, PLAU, AMMECR1L, DNAJB12, IL4R, ABCG2, ZNF133, TMEM132A,
FNDC4, RINL, CNTROB, FCF1, MOGS, PCDHGB6, MEMO1, CLPX, CLP1, KCNC3, TMEM150C, MTO1, GOLT1A, TMEM186, TAF5, FNIP2, PRSS50, WDR73, EIF4ENIF1, DTD2, TWF2, PICK1, PTGDS, TFIP11, ACKR4,
RASL12, ZNF215, ZNF212, HLA-E, PIK3C2B, MTHFSD, PPFIBP2, FSTL4, NOS1, COMTD1, MXD1, ALDH2, FAN1, MAPK8IP1, ENHO, GRIK1, OSER1, KCTD7, MMP17, SHISA6, NMRK1, CSTF2, CLN5, EFEMP1, WNT5B,
ZNF395, MICU1, NRG2, MED8, DEF8, FXYD5, DUS1L, GRM8, SUGP1, FEM1C, MARVELD2, NLRX1, CCDC80, ZNF567, OLFML2B, XYLB, PLA2G15, ARID5B, TRIB1, ZNF764, ECHDC2, GOPC, ABCA2, WDR86, INTS5,
CORO2B, TCEAL1, DPYSL5, PBX4, CLCN6, MYO1C, COQ9, CDKN1A, NUDT13, PHYKPL, KIF24, CCDC39, PLK3, MCOLN3, CPSF1, TTLL1, CCNE2, FOXL2NB, ZGRF1, MDM2, GLIS2, CIC, LEFTY2, SHISA2, PER1,
SMCR8, ZSCAN29, WDR55, MFSD6, ANKZF1, KIF20A, RGL2, ZNF792, SUSD2, SUSD3, FMN1, SLC9C1, SLC39A3, HEXA, ZNF184, ZNF189, VAMP4, CRYL1, CORO1B, SIRT3, NAGA, MORN2, PHKG1, GRIA1, MED11,
EML3, COL8A1, NUDT2, SLC15A3, PJA1, MATK, IL17RA, PTGES3L, EDEM2, TMEM191C, FAM131B, CPT1A, DUSP11, CCDC62, APLF, ERN1, PDRG1, DOLPP1, DEGS2, C17orf58, ZDHHC8, TUT1, TMEM151B, ZNF469, WFS1,
RAB1B, MIIP, PDCD2L, GAA, ZNF667, EHD1, ISG20, DDX41, DHX57, EGFL6, SPSB4, FLYWCH2, ANKRD29, MOCS1, CELF4, FUCA1, COQ10A, NEK1, LNP1, ZNF506, SMN2, SLC6A9, ASNSD1, LDHD, PLEKHG5,
FLT3, ZMAT1, ZMAT5, PIGA, PIGM, CDK5RAP3, CCDC144A, RNPEPL1, FRMD3, PPP1R15A, NDUFS3, ZDHHC15, ZDHHC12, E2F8, RRAGA, SLC25A16, SLC25A11, CCDC15, ZBTB18, SERTAD1, SERTAD2, PYDC1, CHODL, RHOBTB2, ZSWIM5,
PRRG4, MAF, NPHP1, ZBTB10, APMAP, TRHDE, SUMO4, PRSS16, PRKCE, DMC1, CENPA, DRAXIN, ZNF776, GDF15, BMI1, SLC9A6, OAF, ZNF250, C1QTNF4, PRR19, TMEM41A, SPDYE16, GSS, ZFP2, SLC10A1,
SH2B1, CEP131, RBM4B, DENND3, SAMD13, GPR139, PINLYP, TMEM114, TMEM116, ZNF689, PTK2B, TXNRD2, UNC80, SYT13, SYT16, LSM11, ABO, LY6E, SCAMP2, NOSTRIN, DLST, MASP1, PPP1R17, TRIM39, ANO1,
C9orf40, STX10, ELOVL4, ZNF224, COL24A1, CEP85L, MAN1C1, AK6, GPX3, TGDS, NIN, SUCLG1, ELFN2, BTBD8, FAAH, BORCS6, GSDME, NIBAN2, CYRIA, GRK2, RTL8B, CRYBG2, DIPK1B, KMT5C, NOCT,
PRXL2C, NEMP2, TEPSIN, EEIG1, SPACA9, INKA2, SHLD1, CASTOR1, DHFR2, TSBP1, CFAP92, H3C7, GCNA, IFTAP, MARCHF4, LOC122526780, TMT1A, MTNAP1, TOP6BL, SPICP3, DNAAF19, SLC60A1, POC1B-DUSP6, EIF2B3, GON4L,
GAB2, SEC63, DGKD, TPM2, MAPKAP1, ACOT13, KDSR, TADA3, REV3L, PRKRA, MACC1, UGCG, CAAP1, HMGN4, TMEM218, KAT8, NAA10, YTHDC1, MICAL3, GNAI3, NSF, PLPBP, CCNY, PPP3CB, CLPTM1L,
RMDN1, LOXL2, METTL13, FASTKD4, IFITM3, TCP11L1, RAB11FIP3, TMEM38A, PARVA, ADA2, CNTNAP2, GLT8D1, GMDS, ERC1, NDUFB8, COX7A2L, DNAJA2, GLMN, NOP53, ZDHHC20, MICOS10, FNBP4, R3HDM2, POLR2H, RPL37,
OPA3, CALCOCO2, IFI30, CHID1, DSN1, MBOAT7, NDOR1, CELSR1, POLG, NSFL1C, C1orf174, EXOC1, DNHD1, TDRKH, ZNF19, ZRSR2, FANCF, ESR2, ATP2B4, VCPIP1, C13orf42, OAZ2, RPL36A, TMTC2, ARL6IP4,
GAPVD1, PPIC, SH3GLB2, ATAD3B, ZNF692, CZIB, TUBB3, TMEM106C, FBXO5, SRI, GNL2, CFD, RFPL4AL1, SEZ6L, ENTPD6, PDK4, CT45A5, VMO1, OR1S1, ZNF836, KRTAP1-3, PPP1R26, ZNF605, OPALIN, PCDH20,
KRTAP26-1, KRT31, KRT35, IL27, SLC22A2, SERPINB2, ZNF213, ZNF416, POU4F3, TSPAN15, KLHL14, KRTAP10-7, OR13G1, ORM1, ORM2, PFN3, DCT, PRAC2, RGS1, FAT2, PSG7, HOXA4, OTOP3, OTOP2, RPGRIP1,
NRP1, PDCD1LG2, RBM24, EPHA6, ARL9, CRYBA4, SPANXA1, ABCB5, ABCB4, GADD45B, LRP2, HLA-DQA1, TRAPPC2, ZNF841, MDGA1, ZNF335, CHKB, SLC22A24, CYP26B1, TEKT2, IL11, AKR1B1, OR52K1, DDHD2, SCGB1D4,
C2CD4C, GABRR3, HSD17B2, BECN2, SPINK8, FAM177B, TPSB2, TDRD15, SLC6A17, UGT2B17, IGFALS, C3orf18, HDGFL1, TIGD1, UGT2B15, CDHR5, PCP4, ZNF782, SMIM24, OR11L1, CRTAC1, KIF9, PALM, C12orf60, VNN2,
VNN1, CLDN25, AQP6, POM121L12, OR2M3, GRK6, SERPINB13, CLDN34, MAN2A2, DNAH10, SLC13A1, ZNF700, RFX8, ZNF136, CCDC154, PALMD, GAL3ST4, EBF2, DACT3, NPIPB15, APOB, CABP7, DHPS, EPYC, OR6X1,
TRMT2A, OR6C74, JMJD4, OR2T11, DOC2B, NBPF4, OR3A2, CMTM1, ZNF471, FCN1, ZMYND10, HCAR2, ELANE, ZNF676, ZNF671, OR1B1, WDR76, ZFP62, BAG2, CYP2B6, MME, C5AR1, OR51F1, EPDR1, SLC30A10,
PPEF1, POTEC, PLXND1, MMP1, FGF16, CLPSL2, WFDC10B, OR14A16, APOL6, APOL4, APOL1, ITPKC, MED23, CETP, CD82, LAT2, PDGFB, KIR2DS4, GRAP2, KCNH4, TGM1, OR5AC2, HEPN1, GUCA2A, COL12A1,
CPTP, MYNN, TAS2R40, KCNK16, LAG3, OR8K3, TNMD, CDC14C, SCTR, IL17F, IL17A, OR1G1, GALNT9, KIF19, DEFB127, SNX11, BOD1L2, BRAP, OR6B1, CD38, MADCAM1, GALP, EYA4, FXYD7, FXYD3,
MEIG1, OR4E2, RUMY1, KRTAP4-3, MAST3, CCDC87, ZNF569, FOLH1, CENPM, SSH1, DCHS2, ZNF264, PRR29, NCR2, CDRT15, FAM110D, STK31, ZNF879, SPN, ATP2A1, NOP9, LGALS1, NMB, PTGS1, BMP5,
RASSF7, PRDM13, MPO, CYP26A1, DIO3, HLA-DRB1, TREML2, MISP, S100A5, S100A2, COPZ2, GMNN, FABP12, PPIAL4D, ZNF324, SLC28A3, RGPD6, MYL6B, SPNS2, RAB23, ARRDC1, ZSCAN26, TDRD1, TDRD7, ZBED8L,
TPSD1, PRAMEF26, PRAMEF25, ZNF799, TRPV1, GCKR, ASMT, H2BC10, FHL5, OR12D2, OR51D1, CYLD, TGFB2, MFAP5, GYPE, CROT, ADH1B, XKR9, CHGB, HSD3B7, CSMD1, SLC16A8, CACNA1H, CACNA1I, PAX5,
OR6M1, FAM3C, OSBPL8, GJB4, ZNF560, OR2AG1, HMSD, TMEM191B, NME8, IL5RA, OR6Y1, CRISP3, MYBPC2, MYBPC1, TBX15, UNC13D, SMARCD3, SOX10, TTC39A, HES5, OR5K4, PCDHB4, OCEL1, PON1, ZNF662,
ZNF665, CELA3B, POPDC1, TMEM176A, SMAP2, OR4F15, OR8A1, OGDHL, MPEG1, SLC26A3, TMEM26, OR1I1, ZNF492, FAM180B, LCE1B, LCE1C, ZNF502, TREM2, MAPRE3, BTN3A3, RASL10A, PDE6C, MYBPHL, SOX1, IFNA1,
C19orf73, HRH1, TMPRSS11E, OVGP1, ACR, SYCP2, MCEMP1, SLC22A16, KBTBD13, OR2A25, DDX43, OR2A1, OR2A2, IZUMO4, IL12RB1, DTHD1, ACHE, RRAGB, TINF2, PTPRH, MAP1LC3C, PCDHB11, TFPI, CRAT, TUBA3C,
MAGEB2, NXPE1, FAM43B, CYP2F1, CCR6, WNT11, OR51B2, MEOX1, SLC22A25, PTP4A1, HOXC6, HCN2, OR2A14, DEPDC5, DMBX1, TLR7, GZMM, OR6K2, PGC, HSPB6, TBX5, TMEM38B, CFAP43, SEMA3F, C1QTNF5,
OR2L5, IFNL3, MYT1, ZNF512B, CASP10, ORC1, GSTK1, TSPO2, PGA4, ZNF460, BLNK, ITPR3, STPG1, FRK, HAL, PNPLA5, WBP11, ZNF681, OR2L13, COL13A1, HSH2D, OR2F2, ZNF705A, BCO2, SERPINA1,
ZNF446, TMEM40, OR1C1, CYLC1, PAPOLB, IQCF3, MUSTN1, SLC2A7, CEACAM6, GTF2IRD2, MLN, FMO2, STX1B, DPP4, ELOVL2, TECR, SIM1, C6orf141, HRNR, VN1R2, POTEB2, MYH6, GK2, CCER1, CAPN3,
HBG2, GM2A, AVPR1B, UNC93A, OR6N1, ARX, FAM234B, SRPRA, CBARP, TMEM275, FAM237B, SMIM33, FAM240B, H2AL3, H2BC12, MARCHF2, EOLA2, EOLA1, H2AC13, CFAP119, CCDC163, MATCAP1, ALKAL1, H2AC18, ETDB,
STPG3, TEX13D, CCDC188, TMEM272, C2orf92, H2BC26, C20orf204, H2BC12L, CFAP97D2, TEX54, SYSRN, IFT70A, IFT70B, CIMAP1C, WASL-DT, SPRR5, MBD3L2B, LY6S, OR51C1, SPMIP10, DRC11L, OR9H1, H2BN1, LOC124901449, LOC124903185

Decreased expression (680):
IGSF3 MAP3K21 RNF4 RXRA GNAL KDELR2 ETF1 SCMH1 GNPTAB RIMKLB ZBTB8A EXOG TANGO6 DHX16 TRMT1L ZNF813 PDCL3 CSF2RA SPG11 PHLDB2 CFAP36 PATZ1 EXPH5 POR B3GNT5
PLAGL2 HCFC1R1 ATP6V1E2 ATG7 RAB21 TBC1D32 PKIG CWC25 LTA4H TRMU UTP14A ZFHX2 ZSCAN18 AATF FAM89B TMEM208 MTPAP ITSN2 EEF2KMT MED26 SEMA4B C2CD2 IFT122 SS18L1 GATC
SCLT1 GEMIN2 POT1 SH3BP5L SLC25A12 BBS4 BCAP29 SLC35E3 ORMDL1 MSRB1 EIF2B5 SLC25A24 ZFP30 KIF11 DDAH2 ERBB4 ARRB2 FARSB RAD50 NHSL2 ZNF253 BAG4 PRR12 PRR11 NHERF2
GRHPR EXOSC6 MTG1 RAB11FIP4 NUBP2 MIS18A ARHGAP8 NPW STOX1 RFT1 SPAG5 CRYZ USP5 SDF2 C9orf78 YIPF3 AHI1 TPD52L2 NKAPD1 ATF6 HDDC3 MICOS13 PDHB FAM204A DNAJC1
DCPS HS6ST2 HAUS4 UBA6 KRIT1 COL26A1 PI4KB IRS2 MTERF4 CYTH3 C19orf25 LZIC CHRNA5 SKA3 ZNF334 PTCH1 H3C2 MRPL16 MAN1B1 C1GALT1C1 GPN1 COPS8 ZNF551 DDX5 NAE1
COL4A5 MAPK1IP1L DDX6 RPL32 UBE3D PARG MTMR2 NECTIN2 RASGRF2 COBL ZNRF3 USP31 NUDT21 ITM2C PPRC1 PNKD SESTD1 RABGEF1 ARF4 POLR2I CENPN RRP36 NGRN ABCE1 TJP2
HNRNPF PARP8 SFMBT1 TTC17 MOB1B SFXN1 RAD54L2 ZNF121 ZFR SLC3A2 PSMD1 ACP1 SCD ENTREP3 STXBP6 PLTP BLTP1 PKNOX1 PDHA1 MTFR1 MCC JMJD1C PPM1E TMEM41B PKIA
FKBP5 DGKH HEBP2 DLGAP2 DFFA CERS5 CENPX TMED2 ECHDC1 OCIAD1 IQSEC2 GLDC CPNE4 ARPC4 FBXO17 SKIC3 ZMYM1 UPF2 HBS1L ATP6V0A2 MRPL45 THUMPD1 SNX25 MRPL36 DNAJC11
H1-3 ITPK1 CSNK2B TIMP3 CUTA NDUFB11 CDC14B WDR27 RBM3 IGDCC3 QRICH1 TMX1 UBE2G2 USP44 ARPP19 DTNA UBE2E3 NOL4L UAP1 TMEM98 CDC6 TRAF4 UMPS GTF3C2 MCM8
PBRM1 PSEN1 NAA60 ARHGAP19 ALDH18A1 RNPC3 CYYR1 NSUN5 ZNF93 MYL9 GOLGB1 IER3IP1 SHTN1 PHF21B XPO1 NDST1 MYBL2 ATXN3 RNF11 CD164 NCBP2 HLCS SNX9 PDIA4 HP1BP3
GGCX SON DENND5A RNF13 FDPS KMT2C GLUD1 JTB RBM15 PACS2 DCUN1D5 DCUN1D4 PKP4 IDH1 LMAN2 LMAN1 RBM17 ZBTB46 PUS7L UTP15 RYBP YES1 ECT2 SIK2 GRHL2
NF1 RBM19 ARHGEF3 CDC25A NUDT4 SDHAF3 NPHP3 GGNBP2 AACS SPINK5 ELF1 ZNF43 VEZT CHAMP1 BLOC1S4 CYB5R3 RBBP6 RAB13 CELF1 THAP11 BCAR1 SOX4 SLC16A10 S100PBP CNOT11
STX17 CWF19L1 PDS5B UBXN2B RSU1 PLEKHA8 PITHD1 AHCYL2 DPY19L4 PIM1 BRIX1 GRAMD1A ADD2 NSMCE4A TBC1D31 FASTKD2 SRP72 TSPAN9 XKR4 RAB34 CEP85 TTK ASRGL1 USP45 USP46
ACSL4 SLC1A1 YAP1 EIF4H RRS1 VIRMA SELENOS KHDC4 ENTR1 MARCHF6 BICRAL AOPEP ZFTA CFAP20DC NOPCHAP1 PEDS1 COXFA4 DCAF1 DENND2B SELENOH USP1 LINGO1 BTBD1 HDGFL2 ERBIN
WAPL JPT2 EFL1 KIFBP UTP11 CARS1 TOGARAM1 SLC75A1 FH SF3B3 FYN CUL3 UQCC3 ZIC5 MEX3C MTMR4 CDK6 PHLPP2 RPL13 TOP3A GPR180 BAZ2A HMCN2 MAZ NIPA2
PCLO RNF150 PMPCA NSMCE2 FRMD5 BLMH ZRANB1 DNMT3A E2F5 E2F3 ZNF24 POLR2J3 ADAR MYO5C CCNT2 RBPMS HCFC1 NCAPD2 TXNRD1 AIM2 PCMTD2 NDN ANAPC16 TMEM170A PRPF38A
GPM6B TAF12 PHTF1 CSTF2T ARFIP1 DERA WDPCP RNMT DNMBP TATDN1 DHCR7 ID1 ORC6 ORC2 MRPL32 AP3B1 HSDL2 TAF10 RPS24 VPS25 SDE2 MRPS18B AMOTL2 FIS1 LEPROT
AUTS2 NAALADL2 KLHL7 KLHL4 ZNRF1 SPIRE1 PTAR1 HDAC1 ZSCAN10 CAMK2G WDR3 APELA KRTCAP2 CEP192 PROSER1 APOC1 HM13 PGK1 BECN1 GTF3C4 ACO2 BRWD3 ACVR1 MIEF1 HDAC8
CERS2 MAN1A2 POLDIP2 SAP130 FBXO30 NEK4 NSD1 MRPS28 MRPS25 KRT19 FRS2 SNRPB2 ARL15 CREM NDC1 MYLIP LMNA PKD2 STON2 HIF3A PMM2 ZC3H13 RNF115 RNF111 DHX9
B2M TCEA2 CHFR TXNIP CLIC4 ASAP2 ARHGAP22 FAM120A PHACTR4 RAPGEF5 RAPGEF6 ZFP42 CRCP SLC25A37 CHP1 MND1 PAM RGS7 GTF2H2 SMARCC2 SMARCC1 SLC38A2 CHIC2 SUPV3L1 TMEM254
SRD5A3 NACC1 MTCH1 SMPD4 ENO1 NKAIN1 EPB41L5 G3BP1 MKRN2OS SETBP1 MGA XRCC5 CLMP WWOX NCOA1 SREK1 TPI1 PSMG2 COPS2 PATL1 TTC19 MRPL11 UBE2J2 ALKBH2 VTI1A
CLSPN ZDHHC22 KCNN2 DAB1 RAB5C TCP10L TRAPPC5 SUPT4H1 NFKBIB CHCHD6 NCKAP5L BASP1 RRP1 TSLIG3A SMIM14 HACE1 NAA50 TICRR MOB1A CLYBL LRP6 MAP7 COQ5 FBXL4 DR1
TERF1 CHD8 ZFP36L2 PPP1R2 LIMD1 PTK2 HIPK1 ZNF345 STX6 DRG1 GTPBP6 MAGED2 IVD MYSM1 NEMF NUMA1 EMC1 BSDC1 EZH1 SH3GL2 P4HB NCK2 SURF4 MINK1 CSNK2A2
CACYBP FBXL18 MRPL27 TSHZ3 MON2 CPSF7 ARHGEF12 TMEM63B CAD COA4 COA7 TRAM1 PLEKHB2 FBXO7 CC2D2A CCT2 CCT3 KHSRP MED10 SLC30A6 UBE2T UBE2Z ROMO1 USP13 WSB1
RPS6KA2 RPS6KA6 ZWILCH TNS3 COX17 KAT7 GMFB ZNF518A B3GALNT2 TRA2B UBE2F PALD1 TMEM167A FZD7 CARD11 RAD1 DUT GALNT10 LIMK2 DSEL NDUFAF7 NDUFAF6 VOPP1 PTPN1 BTF3
SLC7A6OS FOXO3 UBR2 ANKUB1 TSEN34 MRTO4 NUP43 UBE4A MAEA CDH2 DDX1 IPO8 RAB8A CEP70 DLG5 AP1S3 FUT9 UBAP2L SLC5A3 CCNH GALK2 JAM3 RPUSD4 PLS1 STK32C
MDN1 PRDX2 AP3S2 AP3S1 ACADM SUCO SMARCB1 HIGD1A MAGOHB EFR3A MAST4 DDAH1 ZNF398 ZNF646 SDHC TOMM7 EIF3H EIF3K DIDO1 GRIK4 PFAS PGM3 IFT54 HYOU1 PRELID1
TXN RAN PFDN4 RAB11A PFN2

Gene list: DCTN3
dynactin 3 (p22). This gene encodes the smallest subunit of dynactin, a macromolecular complex consisting of 10 subunits ranging in size from 22 to 150 kD. Dynactin binds to both microtubules and cytoplasmic dynein. It is involved in a diverse array of cellular functions, including ER-to-Golgi transport, the centripetal movement of lysosomes and endosomes, spindle formation, cytokinesis, chromosome movement, nuclear positioning, and axonogenesis. This subunit, like most other dynactin subunits, exists only as a part of the dynactin complex. It is primarily an alpha-helical protein with very little coiled coil, and binds directly to the largest subunit (p150) of dynactin. Alternative splicing results in multiple transcript variants. [provided by RefSeq, Jul 2013] (NCBI Entrez Gene Database, 11258)
